Organism: Homo sapiens
Source: Harmonizome dataset CMAP Signatures of Differentially Expressed Genes for Small Molecules
Set type: small molecule perturbation
Association: gene-small molecule associations by differential expression of gene following small molecule perturbation
Measurement: gene expression by microarray

Increased expression (97):
ABHD2 ADPRM AFDN AHI1 AKT3 ALDH3A1 ANKRA2 ATF3 BACE1 BLTP1 BTG2 C1orf54 CALCOCO1 CARF CASP1 CDKN1A CENPC CHAC1 CLDN1 CRELD1 CXCL8 CYP39A1 DAPP1 DDIT3 DDIT4
DNAJB4 FAS FBXL8 FNDC3A FRMPD1 GADD45A GLS2 GOSR2 GPR143 GPR87 GRM8 H2BC15 H2BC21 H3C2 ICAM1 IDS IFT54 IL1RAP INHBE IRAK3 IRF7 JUN KLF9 KLHL24 LLGL1
LRRC23 MBL1P MBNL2 MDM2 MINDY3 MR1 MT1HL1 MTARC2 N4BP2L2 NEAT1 NMRK1 NUDT18 PAQR6 PAX8 PDE4DIP PGR PIK3IP1 PMAIP1 PPP2R3A RBM19 RELB RGS20 RIGI RPLP2 RPS6KA5
RSL1D1 RWDD2A SAMD9 SLITRK2 SNCA SPTLC3 SRI SYBU SYNE3 SYT5 TAF9B TAP1 TMPRSS4 TNFRSF10B TNFRSF10C TP53I3 TSPYL2 TTC23 USP34 ZNF141 ZNF350 ZNF446

Decreased expression (98):
UBE2C, TRMT13, CENPE, DEPDC1, NUAK1, URB2, TGFBRAP1, CENPF, PSRC1, MMP15, BRINP3, PARP16, E2F8, HMMR, ZNF778, KIF18B, GUSBP3, LYPLA2P1, ZNF787, SEMA4A, ERCC6L, CENPA, WDR4, ASPHD1, HJURP,
ZC3H3, IPPK, NHLRC2, WEE1, KIF11, CLDN9, SREK1IP1, RACGAP1, THOP1, CDCA8, DLEU2, TFAP4, ZNF813, BORA, ID1, TACC3, GTSE1, RNF25, CDC20, KIF20A, SPC25, SCMH1, EPHA4, PRPF38B, RPRM,
NCAPG, PCF11, RESF1, CHORDC1, FJX1, TROAP, CYP1A1, CHKA, KIFC1, SNHG3, PISD, SUV39H2, HAUS6, CCNF, ALDH1A3, TNS3, RASSF1, SLC9A1, BUB1B, ASPM, ST3GAL1, PARD6A, C2CD2, DLGAP5, MKI67,
MCM3AP-AS1, P2RY6, TRAF5, P2RY2, HTR1E, CTPS1, KIF14, CDK1, LZTR1, XKR8, NDC80, KIF23, PLK1, ARHGAP19, ZNF85, HOXC10, PPAN, FKBP5, PHC1, CCNB1, CDCA3, PRICKLE3, PRR7

Gene set: resveratrol-841
